Organism: Homo sapiens
Source: Enrichr library RNAseq Automatic GEO Signatures Human
Set type: genes differentially expressed between conditions of a GEO RNA-seq study

Up-regulated or higher (250):
RPS4Y2, OLFM2, HK2, ADGRB2, SPTBN1, CDKN2A, NEFL, PEX12, JADE3, ZNF671, KDM5D, CBLN2, RETREG1, FAM241B, RAB3IL1, ZNF790, ABI3, FAM167A, LRIF1, PRPH, LRRC61, CYP26A1, ZNF264, PSAT1, GSPT2,
CDR2L, SHTN1, MAGED4B, INA, LRATD2, CAPN13, EMP1, GPR27, ZNF709, CCR8, EPHB6, FERMT1, PUSL1, TRIM44, UTY, TRIM68, ZNF724, SELENON, SORT1, FZD1, BLK, IGF2BP2, DMD, GYS2, CA2,
TEAD1, CTAG2, HERC2P8, USP9Y, NCKAP1, PATJ, ASIC1, PACSIN1, IL23R, ZNF227, TMEM74, KHDRBS3, GAD1, HERC2P5, ZNF100, RP11-382A20.3, NBPF13P, CEP15, PCSK1N, ELOVL7, TPTE, PDCD11, TJP1, TRBV20-1, KLHL1,
GATA2, PTPRU, AFF3, CTTN, SPRED1, SHROOM2, PRKCH, GNB4, HNRNPA1P21, FAM111B, CLCN5, ATXN1, CDH12, TNFRSF25, DDX3Y, TP53I11, XKR8, NAP1L5, SHC3, ARHGAP44, ZNF718, VPS37D, MAGEA4, PRKD3, MSI1,
VWA5B2, AASS, SESN3, SORL1, PIP5K1B, ZNF98, KCNQ3, BMP10, RP11-466H18.1, APBB1, EPHA3, ARX, GALNT14, P2RY1, CAMSAP3, FCHO2, CTD-2331H12.5, SLC28A3, RIMS2, DBN1, MTCL2, EML1, ATPAF1, YAP1, TSPAN9,
NLGN4Y, VENTXP3, NELL2, SPANXN1, ANGPT1, EBF4, MAGEH1, TXLNGY, NAP1L3, MTCL3, NALF2, ZNF607, ZXDA, PLEKHO1, SDC3, CDCA4, SHE, IMPACT, DOK5, STC2, SIPA1L3, ZNF320, FHL1, FLRT3, AL162151.3,
SH3PXD2B, FAM43A, PTPN3, SUSD4, BTBD6, CPSF1P1, SYBU, LEF1, LGALSL, ATL3, MAGEA2B, ZBED10P, LMCD1, RPL9, C20orf204, KCNK13, RAB15, MAGEE1, ZNF669, WWC1, NKX2-1, STXBP6, ADCY1, NKX3-1, TMEM59L,
BEND4, PGBD5, NLRP2, NLGN1, KIF26A, POU4F1, ASAP3, RASGRP3, DGAT2, ZNF160, EIF1AY, UNC13C, DIRAS3, COL22A1, ZNF91, CDC25A, ZNF551, SERPINE2, CELSR2, COL27A1, SLC16A9, ZNF287, FRMPD4, ARNT2, POU3F2,
PRRT4, FAM171A2, ARHGEF5, SLC30A3, MAGEA12, SP3P, PRMT6, WNT5A, SNAPC5P1, PHKA1, ZNF544, CPNE3, KIF5C, PRKAR2B, CARMIL1, KCTD8, SCN5A, ZNF14, PAG1, RPS4Y1, SH3RF3, ABAT, FRG2B, SORBS3, CACNA2D2,
GNAZ, TRIM36, PEG10, ZNF585B, SPRY2, NRGN, ARHGEF34P, KITLG, CLIP4, LGMN, ZNF362, SPMIP4, KLHL9, ZNF239, RGPD6, PARM1, ZNF883, PCGF2, CYP2U1, PRSS2, RP11-577H5.5, CACHD1, ZIC2, ZNF703, COCH

Down-regulated or lower (250):
A4GALT, AC090094.1, AC234582.1, ACSL5, ADAM23, ADPRH, AFDN, AIM2, ANKRD50, ANO9, ANXA4, AP1S2, APOBEC3C, APOL3, APOOL, ARAP3, ARHGAP32, ARHGEF11, ATOSB, B3GALT4, BCAS1, BCL2L2, BCOR, BID, BLOC1S5-TXNDC5,
BLVRA, BST2, CACNA2D4, CALCOCO1, CASP1, CBFA2T3, CBR1, CCDC50, CD300C, CD4, CD52, CD59, CD86, CD96, CDC14B, CFI, CFTR, CHRFAM7A, CIMAP1C, CLEC2D, CLEC4M, COL5A1, CTD-3092A11.1, CTSB, CTSS,
CTSZ, CYP1A1, CYP1B1, DAPK2, DHX32, DNAH14, DNAI2, DNAJC12, DOK6, DTX3L, DUSP16, DUSP22, ELF4, EMP3, EPC1, EVC2, FCRLB, FHAD1, FOXRED2, FUCA2, FZD2, GALNT4, GAS2L1, GAS6, GBP1,
GBP2, GBP5, GGH, GJD3, GNA11, GNA15, GPR171, GPR183, GPSM3, GSE1, GZMA, H2AJ, HAVCR2, HCST, HEBP2, HELZ2, HLA-A, HLA-B, HMGN3, HMOX1, HPS1, HPSE, HRH1, ID2, ID3,
IFITM2, IGF2BP1, IGFBP4, IKBKGP1, IL10, IL13RA1, IL2RB, IL31RA, IL32, IL7R, IRF5, IRF9, ITGB1, JSRP1, KCNN4, KIAA1217, KIF5B, KIR3DL2, KLF11, KLF12, KLF9, KLHDC7B, KLRB1, KRT1, KRT13,
KRT14, KRT4, KRT6A, LAG3, LAPTM5, LDLR, LFNG, LGALS1, LHX1, LILRB1, LRG1, LRRC15, LRRC37A16P, LYL1, LYN, MAGEA1, MAGEA9B, MAGEB2, MAP9, MBNL2, MEGF6, MICAL1, MICAL2, MLYCD, MT1E,
MTND6P4, MUC1, MVP, MYADM, MYO7A, NAP1L4P1, NAV2, NCF4, NCR1, NFKBIZ, NKAIN2, NLRP1, OAS1, OAS2, OASL, OGT, OPLAH, OSBPL5, OTUD5, P2RX1, PARP9, PCED1B, PHF11, PIM2, PIR,
PKD1P5, PKP4, PLEKHA8, PPP1R26, PRELID2, PRF1, PRKCQ, PRR34, PRSS30P, PRSS57, PTGES3P1, PTK6, PTPN13, QKI, RAB33A, RBM41, RCSD1, RP11-420J11.1, RP4-742C19.12, RPP25, S100A10, S100A11, S100A16, S100A9, SAMD9,
SAMD9L, SAMSN1, SASH1, SAT2, SCD, SCOC, SECTM1, SERPINB6, SERPINH1, SFXN3, SH3TC1, SIGIRR, SIGLEC12, SIX3, SKAP2, SLC16A3, SLC25A43, SLFN5, SMAD5, SMPDL3A, SNX20, SOCS6, ST6GALNAC3, STING1, SYK,
TBC1D3C, TBX21, TFEC, TLR4, TMEM273, TNFSF10, TNS3, TP73, TRAPPC2B, TRBJ1-1, TRGC2, TRIM22, TRIM47, TRMT2B, TSC22D3, TTC12, TTYH3, UBXN10, UEVLD, UST, VAMP5, VPS37B, XAF1, ZNF512, ZPLD1

Gene list: Htlv-1 Tax Mt-1 Kk-1 GSE108601 1
Study: GSE108601
